Gene list: BRD-K24051260_-666_MCF7_24.0_h_10.0_um
Species: Homo sapiens
Database: Harmonizome dataset LINCS L1000 CMAP Signatures of Differentially Expressed Genes for Small Molecules
Set type: small molecule perturbation
Association: gene-small molecule associations by differential expression of gene following small molecule perturbation
Measurement: gene expression by L1000 assay

Increased expression (65):
F13A1 TXNIP NPTX2 HSD17B2 TUBB2A MS4A3 ELANE RNASE1 COQ8A F2RL1 AZGP1 ENTPD1 TNNT1 MMP11 BEX1 PLVAP PLIN2 PRTN3 TRIB2 SLC16A1 RAMP1 SFRP1 CRIP2 MAOA TRDV3
TGFBI DEFA5 CA2 GAL POLR2I TFF3 AKAP12 CALR QSOX1 ZBTB18 FCGBP HOMER3 DLK1 PLAU MXI1 HEPH CTSZ 1060P11.3 MYCN FST TMEM158 TRD RNF128 NT5E IL1R2
PROCR S100P TGFA LGALS4 SPINK4 HSPA2 LOC100286895 NCAM1 JAG1 FGL2 CALML5 FBN2 TIMP3 ZEB1 COL1A1

Decreased expression (130):
- SLC7A5 (solute carrier family 7 member 5)
- HPRT1 (hypoxanthine phosphoribosyltransferase 1)
- POLR2K (RNA polymerase II, I and III subunit K)
- REEP5 (receptor accessory protein 5)
- SULT1C2 (sulfotransferase family 1C member 2)
- NPC1 (NPC intracellular cholesterol transporter 1)
- STS (steroid sulfatase)
- LUC7L3 (LUC7 like 3 pre-mRNA splicing factor)
- RFK (riboflavin kinase)
- IFI16 (interferon gamma inducible protein 16)
- TNS1 (tensin 1)
- C3 (complement C3)
- TRPS1 (transcriptional repressor GATA binding 1)
- DYNLT3 (dynein light chain Tctex-type 3)
- SLC1A4 (solute carrier family 1 member 4)
- SIK1 (salt inducible kinase 1)
- ATF1 (activating transcription factor 1)
- ATP6V1G1 (ATPase H+ transporting V1 subunit G1)
- GPX3 (glutathione peroxidase 3)
- BASP1 (brain abundant membrane attached signal protein 1)
- TOP2A (DNA topoisomerase II alpha)
- C7 (complement C7)
- SPINK2 (serine peptidase inhibitor Kazal type 2)
- RDH11 (retinol dehydrogenase 11)
- ATMIN (ATM interactor)
- SCNN1A (sodium channel epithelial 1 subunit alpha)
- SLC16A7 (solute carrier family 16 member 7)
- ZNF185 (zinc finger protein 185 with LIM domain)
- ANP32E (acidic nuclear phosphoprotein 32 family member E)
- CD24 (CD24 molecule)
- C6orf62 (chromosome 6 open reading frame 62)
- RABGAP1 (RAB GTPase activating protein 1)
- TSPYL4 (TSPY like 4)
- INSIG1 (insulin induced gene 1)
- ALCAM (activated leukocyte cell adhesion molecule)
- ALDH7A1 (aldehyde dehydrogenase 7 family member A1)
- S100A13 (S100 calcium binding protein A13)
- MOAP1 (modulator of apoptosis 1)
- MAFB (MAF bZIP transcription factor B)
- KYNU (kynureninase)
- CSTA (cystatin A)
- EIF5A (eukaryotic translation initiation factor 5A)
- ZEB2 (zinc finger E-box binding homeobox 2)
- FOSB (FosB proto-oncogene, AP-1 transcription factor subunit)
- CDK4 (cyclin dependent kinase 4)
- NEBL (nebulette)
- RBBP8 (RB binding protein 8, endonuclease)
- PRNP (prion protein (Kanno blood group))
- NAV2 (neuron navigator 2)
- XBP1 (X-box binding protein 1)
- DMAC2L (distal membrane arm assembly component 2 like)
- SLC25A46 (solute carrier family 25 member 46)
- TFPI2 (tissue factor pathway inhibitor 2)
- DLD (dihydrolipoamide dehydrogenase)
- IDH3A (isocitrate dehydrogenase (NAD(+)) 3 catalytic subunit alpha)
- TNFRSF10B (TNF receptor superfamily member 10b)
- NRIP1 (nuclear receptor interacting protein 1)
- KRT17 (keratin 17)
- MAPK1IP1L (mitogen-activated protein kinase 1 interacting protein 1 like)
- SUCLA2 (succinate-CoA ligase ADP-forming subunit beta)
- TNFAIP2 (TNF alpha induced protein 2)
- CCL19 (C-C motif chemokine ligand 19)
- PIK3R1 (phosphoinositide-3-kinase regulatory subunit 1)
- LYPLA1 (lysophospholipase 1)
- PLBD1 (phospholipase B domain containing 1)
- OAT (ornithine aminotransferase)
- MARCKS (myristoylated alanine rich protein kinase C substrate)
- XPO7 (exportin 7)
- USP1 (ubiquitin specific peptidase 1)
- SGK1 (serum/glucocorticoid regulated kinase 1)
- G0S2 (G0/G1 switch 2)
- EBNA1BP2 (EBNA1 binding protein 2)
- ADI1 (acireductone dioxygenase 1)
- LACTB2 (lactamase beta 2)
- PCDH9 (protocadherin 9)
- APPBP2 (amyloid beta precursor protein binding protein 2)
- WFDC2 (WAP four-disulfide core domain 2)
- GABARAPL1 (GABA type A receptor associated protein like 1)
- ERBB3 (erb-b2 receptor tyrosine kinase 3)
- NCK2 (NCK adaptor protein 2)
- NAT1 (N-acetyltransferase 1)
- ADCY1 (adenylate cyclase 1)
- RNF6 (ring finger protein 6)
- TSPAN13 (tetraspanin 13)
- ARMCX2 (armadillo repeat containing X-linked 2)
- MYO5C (myosin VC)
- PRDX1 (peroxiredoxin 1)
- HACD2 (3-hydroxyacyl-CoA dehydratase 2)
- RIDA (reactive intermediate imine deaminase A)
- KRT14 (keratin 14)
- GBP1 (guanylate binding protein 1)
- MYH10 (myosin heavy chain 10)
- KRT15 (keratin 15)
- ANXA3 (annexin A3)
- NUP98 (nucleoporin 98 and 96 precursor)
- SOAT1 (sterol O-acyltransferase 1)
- DNAJC15 (DnaJ heat shock protein family (Hsp40) member C15)
- KLF4 (KLF transcription factor 4)
- CLU (clusterin)
- USP22 (ubiquitin specific peptidase 22)
- AMOTL2 (angiomotin like 2)
- CALD1 (caldesmon 1)
- ACSL3 (acyl-CoA synthetase long chain family member 3)
- GPRC5A (G protein-coupled receptor class C group 5 member A)
- CSRP1 (cysteine and glycine rich protein 1)
- PRPF4 (pre-mRNA splicing tri-snRNP complex factor PRPF4)
- TJP2 (tight junction protein 2)
- ABI1 (abl interactor 1)
- GGH (gamma-glutamyl hydrolase)
- PSMG1 (proteasome assembly chaperone 1)
- ARPP19 (cAMP regulated phosphoprotein 19)
- TRIM29 (tripartite motif containing 29)
- DNAJB1 (DnaJ heat shock protein family (Hsp40) member B1)
- ENTPD4 (ectonucleoside triphosphate diphosphohydrolase 4)
- CCNB2 (cyclin B2)
- CTTN (cortactin)
- IGFBP7 (insulin like growth factor binding protein 7)
- PAICS (phosphoribosylaminoimidazole carboxylase and phosphoribosylaminoimidazolesuccinocarboxamide synthase)
- CHMP4A (charged multivesicular body protein 4A)
- UBE3C (ubiquitin protein ligase E3C)
- CPB1 (carboxypeptidase B1)
- MET (MET proto-oncogene, receptor tyrosine kinase)
- HDGFL3 (HDGF like 3)
- TSPYL5 (TSPY like 5)
- DCLK1 (doublecortin like kinase 1)
- USP7 (ubiquitin specific peptidase 7)
- SLC25A4 (solute carrier family 25 member 4)
- SC5D (sterol-C5-desaturase)
- DCPH1 (damage control phosphatase 1)
- CYP1B1 (cytochrome P450 family 1 subfamily B member 1)
